CPC015 MCF7 6H-norgestimate-10.0
Homo sapiens, Enrichr library LINCS L1000 Chem Pert

Set type: genes differentially expressed after treatment with a drug or compound
Resource: https://clue.io/

Up-regulated or higher (26):
- ATP6V0E1 (ATPase H+ transporting V0 subunit e1)
- C2 (complement C2)
- C5 (complement C5)
- CDC45 (cell division cycle 45)
- CNPY3 (canopy FGF signaling regulator 3)
- DICER1 (dicer 1, ribonuclease III)
- IL27RA (interleukin 27 receptor subunit alpha)
- NPEPL1 (aminopeptidase like 1)
- NQO2 (N-ribosyldihydronicotinamide:quinone dehydrogenase 2)
- PKLR (pyruvate kinase L/R)
- PLSCR2 (phospholipid scramblase 2)
- PLXDC1 (plexin domain containing 1)
- PLXNA1 (plexin A1)
- PODXL (podocalyxin like)
- PPP1R14B (protein phosphatase 1 regulatory inhibitor subunit 14B)
- RFPL2 (ret finger protein like 2)
- RFX1 (regulatory factor X1)
- RPA1 (replication protein A1)
- RREB1 (ras responsive element binding protein 1)
- SLC29A1 (solute carrier family 29 member 1 (Augustine blood group))
- SLC30A10 (solute carrier family 30 member 10)
- SOD2 (superoxide dismutase 2)
- SOX11 (SRY-box transcription factor 11)
- SQLE (squalene epoxidase)
- SRC (SRC proto-oncogene, non-receptor tyrosine kinase)
- SSTR3 (somatostatin receptor 3)

Down-regulated or lower (3):
ATP6V0A1 BRAP FGA
